Set: SA-102676
Species: Homo sapiens
Database: Enrichr library LINCS L1000 Chem Pert Consensus Sigs
Set type: genes differentially expressed after treatment with a drug or compound
Resource: https://maayanlab.cloud/sigcom-lincs/#/Download

Up-regulated or higher (247):
ISG15, AQP1, NCBP1, EMCN, ALDH9A1, PTCH1, TP63, DKK3, MALL, MAF, PLIN3, KAZN, TACSTD2, LIMA1, EXPH5, LUM, CRABP1, CASP2, CEBPZ, EPB41L4B, CHMP4A, SORBS2, CA2, MYBPC1, STXBP2,
NOTCH3, VEGFD, HSD17B6, VWF, NCAM1, ENPP4, TNNC1, RAB25, CHRDL1, SRPX, AZGP1, A2M, GALNT12, SYNM, RAB11FIP1, RBM47, TCIM, KRT19, BMP2, REEP1, MCOLN1, MAOA, EIF5A, CCL18, LCAT,
ATP8A1, HSPB8, GPC1, CRYAB, ASPN, FHL1, GRB14, FBLN2, EPHA3, MGP, HEY1, GPM6B, RETREG1, RUNX3, FMO2, UBE2S, DES, CAV1, RGS5, EDNRB, FABP5, COG2, SLC1A1, MGLL, CDH5,
DCLK1, AGR2, MYO1B, PERP, GPNMB, FABP4, PMP2, DKK1, SCG2, ATF7IP, METRN, NES, DPP8, ADO, CRABP2, MYBL1, NEFH, NFASC, FBP1, IFI6, HMG20B, TIE1, CHGB, GAL, DPYSL2,
LPCAT1, NPY1R, ATP1A2, C1QB, FXYD3, FNBP1, PARP2, MAOB, IFI27, RHOF, AOC3, ATP5F1D, SCGB2A2, SOAT1, TGFB1, CXCL12, LYPD3, TIMP3, TRPM4, KCND3, ABCA8, LIMCH1, CXCL5, ACKR3, SLC6A14,
CRYBG1, CCN1, RET, ANOS1, EGFL6, ESRP2, RAB38, SLC39A6, MACF1, ANXA3, ADIRF, SORBS1, FBLN1, SRSF1, MARCO, PLEK, MSX1, PBX1, GYS1, MUC1, C7, WFDC1, CYP4B1, NFATC3, CTSH,
TENT5A, BMP4, SEMA6A, PPP1R13B, RPS6KA2, IRF8, TNS1, KCNN2, HOPX, C1QA, OSR2, ID3, PLN, COL4A3, HOMER3, PDZK1, NDNF, PRSS8, ADAT1, CFD, SLC6A8, IGFBP6, TMSB15A, PLIN2, SLC16A6,
GOLM1, SPRED2, SPARCL1, FLNA, SERPINB5, HLA-DQA1, BGN, NFIB, MMRN2, MSMB, TPD52, OLFM4, RFWD3, SFTPB, POSTN, TBC1D30, PLA2G15, EPCAM, CXCL14, DHDDS, LAMP3, PMP22, ABCA3, FBLN5, CLEC3B,
NDRG2, APOD, SFTPD, BRIP1, CHEK1, SPOCK1, CD40, CEACAM6, PPFIBP2, HNRNPAB, LPL, ITGA6, CCN3, MYH11, PAPSS2, ANO1, AQP3, DACH1, MAGEB2, LGALS1, EIF4G1, DNA2, GNPTAB, ETS1, UBE2G2,
DPT, SOBP, SFTPA2, FCN3, ACP5, DST, RASGRP3, MKI67, ADH1B, NCAPH, CD93, ADGRF5, MYCN, DCN, EGR2, TTC39A, LGMN, INSM1, TARP, ACKR1, NEBL, GOLGA8H

Down-regulated or lower (248):
RFK, CDKN2A, KRT23, GNG10, KLRB1, SMARCD3, DUSP6, APOBEC3G, PCLAF, MAFB, PECR, NUPR1, UCHL1, RAB40B, ELK3, DEPP1, RNF167, TTR, ATP2B1, SYNDIG1, ADAM28, PLAT, GPX2, ABHD14A, PIP4K2B,
RGS4, MAMLD1, EIF1AY, LTBP2, ENC1, STEAP1, GBP1, LYRM4, TNFRSF10B, ZBTB18, LARP6, CLEC2B, MAST3, MICAL2, NPAS2, AHNAK2, RESF1, SERPINA1, TMBIM1, SERPINI1, LAMC1, STUB1, BTN3A3, CSGALNACT1, UROD,
UBA7, NPTX1, MAT2B, SCML1, ENPP1, SERPINA6, CHPT1, NELL2, SIK1, GLUL, PLOD2, HIVEP2, IFRD1, NCKAP1, PIK3CA, BPHL, TP53BP2, TWF1, CHL1, AK5, CA11, QPCT, ANKMY2, KIT, MAGEA3,
ENTPD4, TSPOAP1, C3, RPIA, RSL24D1, IL7R, LAPTM4B, ACVR1, LEPROT, AKR1C2, LRRC17, CASP4, CLGN, EFNA5, PF4, SERPINB1, AKR1C3, NT5E, RTP4, GMPR, YPEL5, IGFBP1, IL6ST, NCOA2, NECAB2,
CCK, GSTM3, CHD3, PLAUR, PHYH, GNG11, S100A12, SST, HOXB2, EFHC1, CPNE1, PAEP, ZNF395, VEGFA, ALOX5, GRB7, IL15, SERPINF1, DLK1, NSG1, EVI2A, STX1A, POPDC3, ALB, LPAR6,
TMEM14B, PLAAT4, COMP, CRLF1, KRCC1, EPHB2, BTN2A1, TIMM22, HSPA6, OPTN, AHSG, SNX3, LY96, RGS20, TXNDC9, GADD45A, SLC25A14, AKR1C1, CAP2, LYPD1, GGH, SCG5, SV2A, RPA3, BNC2,
CETN2, CFB, ABCC4, LIF, F2RL1, PCK1, CASP1, TM9SF4, GPX1, TGFBI, PRKCA, IFT25, FPR1, KDM5D, SLC48A1, LCN2, CFI, DPYD, TRIB2, CCL20, CTSB, NIPSNAP2, SELENOP, COL5A2, FAM171A1,
PDCD10, TNFAIP2, CPPED1, HP, CXCL8, PRAME, COA3, IL4R, WFDC2, TMT1A, WASF1, TMEM126B, MCUB, PPOX, MKNK1, PSMB3, SLC7A11, SOD2, CHMP6, MUC16, ELF3, HTRA1, NAV3, DDIT4, S100A9,
ADORA2B, PTX3, UBB, B4GALT5, COL1A2, ERGIC3, LDOC1, ASGR2, RAB6B, LRIG1, HMOX1, FLRT2, SLC25A24, IRF1, GTF2IRD1, AKR1B10, KRT81, SELENBP1, HAL, NRIP3, UBE2B, TM4SF1, PFDN4, MMD, GBP2,
CHI3L1, TGIF1, LGALS8, FGB, FLOT1, DCP2, DOK5, AFP, COL5A1, TENM4, CTSL, TNNT1, ITIH2, IFT20, VNN1, NFE2, BTG3, VEGFC, SPART, RPS4Y1, CP, CHMP5, WT1
